# IFNA1

Organism: Homo sapiens
Source: Harmonizome dataset LINCS L1000 CMAP CRISPR Knockout Consensus Signatures
Set type: gene perturbation
Association: gene-gene associations by differential expression of gene A following perturbation of gene B
Measurement: gene expression by L1000 assay

interferon, alpha 1. The protein encoded by this gene is produced by macrophages and has antiviral activity. This gene is intronless and the encoded protein is secreted. [provided by RefSeq, Sep 2011] (NCBI Entrez Gene Database, 3439)

Increased expression (250):
TMSB15A IMPA2 HS2ST1 DLK1 CDC20 AQP3 IGFBP5 LYZ GAS1 ARID4A XPO7 TIMM22 CP TSPAN12 IDH2 ABCC4 NPY ANPEP PROM1 MAP7 REEP1 BCHE SLC3A1 SELENOP CDKN2C
TNC PDLIM3 SIRT3 IGFBP2 APOA2 NREP GAL DNAJA3 CADPS2 IL17RB ECI2 SLC2A4RG SDC2 MEIS2 HMG20B FGFR3 STXBP2 LCP1 AGT COLEC12 MAOB LEPR COL1A2 RTN2 LRIG1
FASN MFHAS1 CDC45 MPP1 KLHL23 HOXB2 NUCKS1 POLE2 ALDH1A2 GSTA4 RBPMS MACROD1 PRKD1 ALB UGT2B28 PRUNE2 DPP4 BIRC5 SYNM TFPI ASF1B ALDH1A3 TYMS PRDX2 KANK2
UBE2S PAFAH1B3 NIBAN1 H2AX CTBP1 NLGN4X HOXC10 PPP1CA TRIM28 CNNM3 SPRY1 SMTN MUC16 TXNIP WDTC1 CBS PCOLCE GUCY1B1 MAZ COL3A1 HMGB2 CAMKK2 CRYM ADAMTS3 SERPINF1
NRGN CCNF NR2F1 NPTX1 TSFM STON1 FSTL1 DES NES LGALS1 CHN2 NUSAP1 GSTA1 PCLAF TBL1X LMNB1 PIMREG DCXR PLSCR4 DCK TRPS1 CDKN1B SLC37A4 ASRGL1 SUB1
FLOT1 PRKD3 TNKS NSMF CD302 KIF20A TMT1A EPHX2 AHSG MEIS1 SIGIRR AMD1 TRIP13 DPYD TRMT5 CFI CEBPA CIT HELLS B3GNT1 KCNE4 ALDOC NDP QPRT TUSC3
POGLUT2 UNC13B TNNT1 AMACR SSBP2 TMEM106C LIG1 PSD3 MRC2 TUBG1 MOXD1 ACAD8 PIK3R1 GAMT YWHAE FUS SCRG1 BCAT2 PRC1 SPRED2 CHKB CEACAM5 PIN1 SRR PPT1
GCAT LGR4 LGR5 COL6A1 ADARB1 APOM SUV39H1 PCGF2 ENOX1 IL1R1 BBS1 RBM38 NMU MCM6 FKBP10 SLC47A1 MTRR INPP5A P3H4 OPHN1 SRSF7 KLHDC3 RPS4Y1 ESPL1 ANXA6
PIPOX CLIC1 NUP43 TMEM109 NT5DC2 CHI3L1 CSK NUP160 SLC4A4 MLF1 HDAC4 LRBA MSX1 PSPH SPRY4 MCM5 ARRB2 TMEM267 ANP32A SERPINE2 NQO2 GAA IFITM2 PTPRN2 CXCL14
TBC1D16 SLIT2 IRX5 NUCB1 PCYOX1L CENPT SLC29A2 C7 ISYNA1 GNAO1 SKP2 TUBB4B TP53 WFS1 TCEA2 FGB MANSC1 LTBP2 CDC7 SLC15A2 SEPTIN9 CEP43 DGCR8 LOC730101 SYBU

Decreased expression (250):
GPRC5A, FIS1, S100P, BMP4, JAG1, CXCL13, IFI27, HSPA1A, HSPH1, GALNT3, PLK2, HSPA6, CDKN1A, XIC, FXYD3, ST3GAL5, ADH1B, SRC, PFDN4, CDH1, BHLHE41, DKK1, GPX2, LY96, SNAI2,
GADD45B, SLC6A14, RBM34, NT5E, HMOX1, RNF128, WARS1, ID3, IL1B, HPGD, CAV1, ZNF430, ISG20, FABP4, GPR137B, H2AC6, ADM, JCHAIN, BIRC3, POU2AF1, SPINT2, GADD45A, ENTPD1, LSM5, KRT14,
DNAJB9, RELB, STX3, SLC31A2, TCTA, RND3, IFI16, TCN1, MAP1LC3B, KRT20, ELF5, AIM2, ZKSCAN1, ERAP2, KRT81, SAMD9, ZNF91, RPS27L, CTSE, CCNA1, ATF3, TACSTD2, HK2, CXCL11, TIGAR,
AKAP12, H2BC5, LAMC2, LXN, ASS1, SERPINB5, SLC30A1, LBH, TGFA, IFIT3, DUSP5, MS4A12, PRNP, UPP1, ZBED2, AREG, MYO1B, PSEN1, CD9, ATP6V1C1, TIPARP, ZG16, CHGB, KRT17, GPNMB,
CPA3, ATP6V1H, TP53I3, RTCA, HSD17B2, THBD, SPINK1, ATOX1, SIK1, DEFA4, FRMD4B, OPTN, ASAP2, CLCA4, CA4, CLC, CYP4B1, SLC7A11, HLA-DQA1, KRT7, BCL2A1, TM4SF1, CCN2, PPP1R16B, PHLDA1,
EVI2A, CEMIP, SLC26A3, SIRPA, ATP6V1G1, ARL14, RAB38, ACKR3, CLIC5, MICAL2, RCAN1, BMP2, EMP1, SMAD2, PYCARD, CSTB, TEX10, IL6, CXCL2, PPFIBP2, NPEPL1, NPC1, ALCAM, RRAGC, KDM6A,
ISG15, ELF1, DMTF1, ZMAT3, MBL2, INHBB, CYBB, SST, GALNT12, RNASE3, CAV2, GCNT3, ZNHIT1, ETHE1, CST7, IL1RN, EPHA2, CHAC1, AMOTL2, CAPN3, GBP2, SPINK4, STAT1, DPP8, SERINC5,
PTP4A1, CORO1C, CXCL5, IL18, CD93, TSG101, MET, GAB2, ENAH, DDIT3, PSAP, CHMP5, HTATIP2, IRS2, ARL8B, REG1A, FA2H, CEBPB, PLAAT3, WSB2, OPN3, SLAMF7, DDT, TMEM243, TNFRSF17,
ANXA1, CRK, HSPA2, CLDN8, QPCT, AKR1B10, ARPP19, ELMO1, ATP5MJ, EHF, CD86, DNAJB4, RNF7, MYO5A, MAN2A1, L1CAM, PTPN22, STX7, GOLGB1, LYST, CEACAM1, GLIPR1, OSBPL2, PHLDA3, ASNS,
MIR22HG, CD59, SERPINE1, ANXA3, PSMF1, SP110, RFTN1, PMAIP1, EDN1, OCRL, TSC22D1, CFD, CXCL8, ESRP1, PDHX, MBOAT7, ARAP2, DCBLD2, ITFG1, WASHC4, NTRK2, CLTB, LITAF, FOSB, RAB2A

Link: https://ncbi.nlm.nih.gov/gene/3439
